Toltrazuril
Homo sapiens, Enrichr library LINCS L1000 Chem Pert Consensus Sigs

Set type: genes differentially expressed after treatment with a drug or compound
Resource: https://maayanlab.cloud/sigcom-lincs/#/Download

Up-regulated or higher (246):
ABCA8, ABCE1, ADIPOQ, AK1, AKAP7, APOBEC3B, ARPP19, AZGP1, AZU1, B4GALT5, BCL11B, BTG3, CA12, CAD, CALML5, CAPN2, CAV1, CCDC86, CCNB1, CCND1, CCND2, CCNE1, CCNF, CD59, CD7,
CD96, CDK4, CHAC1, CHI3L1, CHIT1, CHL1, CHMP6, CHPT1, CHRNA1, CHRNA5, CHST2, CKMT2, CLTB, COMP, COQ8A, CRYAB, CSNK2A1, CXCL10, CXCL11, CXCL13, CXCL8, CYP27B1, DBN1, DCBLD2, DEFA5,
DEFA6, DHRS2, DLD, DLGAP5, DNAJA3, DPEP1, E2F2, ECI2, EFHD1, EGR3, EIF1AX, ELOVL5, EPHB2, ERAP1, EXOSC4, FASTKD5, FMO2, FSD1, G0S2, GALNT10, GAR1, GAS1, GBP1, GBP2, GEM,
GGH, GNA11, GNG11, GPAA1, GPD1L, GRWD1, GSPT1, GSTM3, GZMB, HAS2, HBD, HLTF, HMBS, HOMER1, HP, HSD11B2, HSPB7, HTRA1, HTRA2, ID3, ID4, IFRD2, IGLL1, IL13RA2, IL2RG,
IL32, ITK, ITM2A, JCHAIN, JMJD6, KANK1, KLF1, KLHL21, KRT14, KRT20, LAMA4, LAMC1, LAPTM4B, LCN2, LDHB, LEF1, LIF, LPL, LRIG1, LRRC15, LTF, LY75, LYPLA1, MAD2L1, MAGEA4,
MAGEA6, MAMLD1, MAPKAPK3, MCM10, MIA, MICAL2, MICALL1, MINPP1, MME, MMP3, MMP7, MMP9, MT1HL1, MT2A, MYH10, NOTCH2, NPRL2, NPY, NR4A2, NRIP3, NUP93, OAT, ODAM, PAEP, PAGE1,
PDZK1IP1, PFKFB3, PFN2, PGGHG, PHYH, PI3, PIN1, PLAAT4, PLAT, PLIN1, PLK1, PLOD2, PLS3, POLE2, POLR3K, POMT1, PON2, POSTN, POU4F1, PPP1R1A, PPP2R5E, PPP3CC, PRDX2, PREB, PRKCA,
PRKD1, PTGER3, RAP1GDS1, RBP4, RCN2, REG1A, REG3A, RGS4, RHOBTB3, RPA3, RPIA, RRP12, RRS1, RTN4, RXRA, S100A7, SERPINI1, SGCB, SIRT3, SLC22A3, SLC26A2, SLC26A3, SLC5A6, SLC7A1, SMAD1,
SNTB2, SORD, SPINK1, SPTSSA, SST, STAT1, STEAP1, STEAP1B, SULF1, SVIL, TCF3, TCL1A, TCN1, TFPI2, TGOLN2, THAP11, TIMP4, TMEM158, TMEM165, TMX4, TNC, TNFRSF4, TPX2, TSPAN5, TST,
TTC39A, TUBG1, TXNDC9, UBA2, UBE2E3, UCHL1, UGT2B17, UNC50, UXS1, VAMP5, VCAM1, VDAC3, VPREB1, VTCN1, WDR3, WT1, YES1, YME1L1, ZBTB16, ZEB1, ZFP36L2

Down-regulated or lower (239):
ABCG1 ABLIM1 ACKR3 AHR AIF1 ANOS1 ANXA10 ANXA5 APOC1 AQP3 ARHGAP29 ARPC4 ATF3 AUTS2 BASP1 BBOX1 BEX1 BID BLNK C1QA C1QB C2 C5AR1 CCL13 CCL18
CCN2 CCNB1IP1 CCR1 CD14 CD163 CD1C CD302 CD86 CD9 CD93 CHGB CHIC2 CHN2 CITED2 CLEC3B CLU COBL COLEC12 COTL1 COXFA4L2 CPE CPS1 CPVL CRABP2 CSF1R
CSTA CTSC CTSH CYP2A6 CYP4B1 DACH1 DAP DAPK1 DCLK1 DDIT4 DLK1 DNAJB4 DRAM1 DUSP1 EGFL6 EIF1AY EIF2S3 EPS8 ERP29 ESRP1 ETS2 EXPH5 EZR F13A1 FBP1
FCER1G FCGR2A FCGR2B FCGR2C FGFR3 FHL1 FOS FXR1 FXYD6 FZD5 GADD45B GAS6 GPM6A GPR183 GREM1 GRIA2 GRN GSTA1 GSTP1 GSTZ1 HCK HERPUD1 HMGCS1 HMGN5 HMOX1
HNRNPA1 HNRNPL HPCAL1 HSPA6 IGF2BP3 IGFBP2 IL10RA IL17RA INSM1 IRF6 KCNJ2 KCTD12 KDM5D KLF4 KLHL24 KRT13 KRT18 KRT19 KRT7 KYNU LGALS1 LGALS3 LIMCH1 LITAF LMBRD1
LRRC37A3 LY86 LYVE1 MAF MAFB MAOA MAP7 MATN2 MBNL2 MCF2L MEIS1 MMP19 MRPL48 MS4A4A MS4A6A MSMB MTUS1 NAIP NBEA NCF2 NDUFA1 NGRN NMU NOP53 NPIPB3
NUP85 NUPR1 OLFM1 OSR2 PALLD PAN2 PAPSS2 PCSK6 PELI2 PERP PIK3CA PIPOX PIR PITX1 PLCG2 PLCL1 PLPPR4 PLXNC1 PMAIP1 PMP22 PPFIBP2 PPL PQBP1 PRKCQ PRSS12
PTPRN2 RABGAP1L RAMP1 RAPGEF5 RASSF2 RBKS RBPJ REL RETREG1 RGCC RGS10 RIMS2 RNASE1 RNASE6 RND3 RPS4Y1 RTN2 S100A8 SAP18 SAT1 SCD SCGB1A1 SDC2 SERPINB5 SERPINB9
SFTPB SFTPC SGK1 SH3BGRL SHTN1 SLA SLC15A2 SLC38A2 SLC7A11 SLCO2B1 SRD5A1 SSR3 ST6GALNAC5 STAB1 STX1A SWAP70 SYT1 TACSTD2 TENM1 TGM2 TIPARP TMEM176B TMEM45A TMPRSS3 TMT1A
TRIM16 TRIM36 TSC22D3 TSPAN1 TXNIP TYROBP UCP2 VAMP8 VSIG4 WEE1 ZDHHC11 ZNF652 ZNF665 ZNF721
